Organism: Homo sapiens
Source: Enrichr library LINCS L1000 Chem Pert
Set type: genes differentially expressed after treatment with a drug or compound
Resource: https://clue.io/

Up-regulated or higher (84):
- ABCA5 (ATP binding cassette subfamily A member 5)
- ABCA6 (ATP binding cassette subfamily A member 6)
- ACACA (acetyl-CoA carboxylase alpha)
- ACSBG1 (acyl-CoA synthetase bubblegum family member 1)
- ACTG1 (actin gamma 1)
- AKR1C1 (aldo-keto reductase family 1 member C1)
- ALDH3A1 (aldehyde dehydrogenase 3 family member A1)
- ALX3 (ALX homeobox 3)
- AP1S1 (adaptor related protein complex 1 subunit sigma 1)
- APEH (acylaminoacyl-peptide hydrolase)
- APOC1 (apolipoprotein C1)
- APOC4 (apolipoprotein C4)
- ARFGAP1 (ARF GTPase activating protein 1)
- ATP11A (ATPase phospholipid transporting 11A)
- ATP2B1 (ATPase plasma membrane Ca2+ transporting 1)
- ATP8A1 (ATPase phospholipid transporting 8A1)
- B9D2 (B9 domain containing 2)
- BAHCC1 (BAH domain and coiled-coil containing 1)
- BEX4 (brain expressed X-linked 4)
- C1QA (complement C1q A chain)
- C1QB (complement C1q B chain)
- CA4 (carbonic anhydrase 4)
- CACNG5 (calcium voltage-gated channel auxiliary subunit gamma 5)
- CANX (calnexin)
- CAPG (capping actin protein, gelsolin like)
- CARMIL1 (capping protein regulator and myosin 1 linker 1)
- CCL5 (C-C motif chemokine ligand 5)
- CCR9 (C-C motif chemokine receptor 9)
- CEP72 (centrosomal protein 72)
- CHD8 (chromodomain helicase DNA binding protein 8)
- CHMP3 (charged multivesicular body protein 3)
- CLCA2 (chloride channel accessory 2)
- CLEC4M (C-type lectin domain family 4 member M)
- COL10A1 (collagen type X alpha 1 chain)
- DIRAS3 (DIRAS family GTPase 3)
- EHMT1 (euchromatic histone lysine methyltransferase 1)
- ENDOU (endonuclease, poly(U) specific)
- FCGR2A (Fc gamma receptor IIa)
- GLP2R (glucagon like peptide 2 receptor)
- GLRA3 (glycine receptor alpha 3)
- GTF3C2 (general transcription factor IIIC subunit 2)
- HDAC6 (histone deacetylase 6)
- HNRNPA3 (heterogeneous nuclear ribonucleoprotein A3)
- HNRNPH2 (heterogeneous nuclear ribonucleoprotein H2)
- IDH2 (isocitrate dehydrogenase (NADP(+)) 2)
- ITGB2 (integrin subunit beta 2)
- ITGB3 (integrin subunit beta 3)
- JPT2 (Jupiter microtubule associated homolog 2)
- JUN (Jun proto-oncogene, AP-1 transcription factor subunit)
- KAT6A (lysine acetyltransferase 6A)
- KIAA0509
- KIF5C (kinesin family member 5C)
- LAP3 (leucine aminopeptidase 3)
- LDB3 (LIM domain binding 3)
- NPAS2 (neuronal PAS domain protein 2)
- NPAT (nuclear protein, coactivator of histone transcription)
- NPTN (neuroplastin)
- NSDHL (NAD(P) dependent 3-beta-hydroxysteroid dehydrogenase NSDHL)
- OR7E47P (olfactory receptor family 7 subfamily E member 47 pseudogene)
- POLR1HASP (POLR1H antisense, pseudogene)
- PPP1CA (protein phosphatase 1 catalytic subunit alpha)
- RAC2 (Rac family small GTPase 2)
- SH3BP5 (SH3 domain binding protein 5)
- SLC5A6 (solute carrier family 5 member 6)
- STAMBP (STAM binding protein)
- TAF4 (TATA-box binding protein associated factor 4)
- TAF6 (TATA-box binding protein associated factor 6)
- TALDO1 (transaldolase 1)
- TANC2 (tetratricopeptide repeat, ankyrin repeat and coiled-coil containing 2)
- TDRD3 (tudor domain containing 3)
- URI1 (URI1 prefoldin like chaperone)
- ZNF783 (zinc finger protein 783)
- ZNF839 (zinc finger protein 839)
- ZNF84 (zinc finger protein 84)
- ZNF93 (zinc finger protein 93)
- ZNHIT1 (zinc finger HIT-type containing 1)
- ZNHIT2 (zinc finger HIT-type containing 2)
- ZNRF4 (zinc and ring finger 4)
- ZP2 (zona pellucida glycoprotein 2)
- ZPBP (zona pellucida binding protein)
- ZRSR2 (zinc finger CCCH-type, RNA binding motif and serine/arginine rich 2)
- ZSCAN12 (zinc finger and SCAN domain containing 12)
- ZYX (zyxin)
- ZZEF1 (zinc finger ZZ-type and EF-hand domain containing 1)

Down-regulated or lower (50):
- CHRNA5 (cholinergic receptor nicotinic alpha 5 subunit)
- ABHD2 (abhydrolase domain containing 2, acylglycerol lipase)
- BTD (biotinidase)
- AP3S2 (adaptor related protein complex 3 subunit sigma 2)
- GGNBP2 (gametogenetin binding protein 2)
- CA12 (carbonic anhydrase 12)
- CD24 (CD24 molecule)
- AAGAB (alpha and gamma adaptin binding protein)
- HROB (homologous recombination factor with OB-fold)
- ABCC6 (ATP binding cassette subfamily C member 6)
- CRIPT (CXXC repeat containing interactor of PDZ3 domain)
- KXD1 (KxDL motif containing 1)
- RFC2 (replication factor C subunit 2)
- CCL8 (C-C motif chemokine ligand 8)
- SLC19A4P (solute carrier family 19 member 4, pseudogene)
- RBKS (ribokinase)
- MYL9 (myosin light chain 9)
- CLCNKB (chloride voltage-gated channel Kb)
- DDX27 (DEAD-box helicase 27)
- DCUN1D4 (defective in cullin neddylation 1 domain containing 4)
- C3 (complement C3)
- ASGR1 (asialoglycoprotein receptor 1)
- KIAA0319L (KIAA0319 like)
- AHNAK (AHNAK nucleoprotein)
- ADGRE5 (adhesion G protein-coupled receptor E5)
- NR4A2 (nuclear receptor subfamily 4 group A member 2)
- ALDH3B1 (aldehyde dehydrogenase 3 family member B1)
- COCH (cochlin)
- ARHGAP28 (Rho GTPase activating protein 28)
- ECPAS (Ecm29 proteasome adaptor and scaffold)
- CMAS (cytidine monophosphate N-acetylneuraminic acid synthetase)
- PKIG (cAMP-dependent protein kinase inhibitor gamma)
- ARSD (arylsulfatase D)
- B3GALT4 (beta-1,3-galactosyltransferase 4)
- NR3C1 (nuclear receptor subfamily 3 group C member 1)
- GATA3 (GATA binding protein 3)
- CCHCR1 (coiled-coil alpha-helical rod protein 1)
- NRCAM (neuronal cell adhesion molecule)
- KEAP1 (kelch like ECH associated protein 1)
- MTCL1 (microtubule crosslinking factor 1)
- ADGRB3 (adhesion G protein-coupled receptor B3)
- DOCK6 (dedicator of cytokinesis 6)
- ANK2 (ankyrin 2)
- CNOT6 (CCR4-NOT transcription complex subunit 6)
- TIMP2 (TIMP metallopeptidase inhibitor 2)
- CNTLN (centlein)
- PTMA (prothymosin alpha)
- IFNA2 (interferon alpha 2)
- GABPB1-IT1 (GABPB1 intronic transcript)
- RPN1 (ribophorin I)

Set: CPC008 HEPG2 6H-ncgc00238548-02-10.0
